AS 1517499
Homo sapiens, Enrichr library Proteomics Drug Atlas 2023

Set type: proteins whose abundance changes after treatment with a compound
Resource: https://www.nature.com/articles/s41587-022-01539-0

Up-regulated or higher (146):
NHS, DAP, LAMP1, TRAF4, ORC1, HRAS, MXRA7, DPP7, DAAM1, PARD6G, IGFN1, TIMP3, FKBP10, MRM2, ZNHIT2, CST6, PPP1R14B, ACADVL, ZNF121, APOE, CLK3, ADIRF, SCYL3, CCDC158, APOBEC3G,
KMT2B, PCBD2, TK1, FN1, SPRTN, IGFBP3, CYBA, ABCA2, TSPAN4, CDCP1, ZBTB24, ERC2, EGR1, LAMB3, LTBP3, NR4A2, SMTN, PCBD1, HBA1, CPN1, HLA-C, F5, F2, TMEM115, PTPRD,
PER1, SLC3A2, ZNF408, PLEC, ZNF746, SIAH1, POLR1D, HLA-B, MBOAT7, TRIM26, MCOLN1, ARL6IP6, ZNF787, FAM171A1, CENPO, TP53, PRG4, MAN2B1, TNFRSF10D, PRKCH, SESN2, AKAP17A, LPCAT1, PPP1R16A, ZNF581,
CHAMP1, HLA-A, RNASE4, EPN1, KDELR1, CDCA5, SRSF9, CD81, PXMP2, PLD6, LRPAP1, TMUB1, SEC61A2, AMPD1, CCN2, TMED3, PAXX, ANKRD44, ALS2CL, GUK1, YRDC, THBS1, ZYX, ITPRIP, FGFR4,
FOXM1, ICAM5, TCIRG1, KDELR2, OGFOD3, CNTNAP1, CHPF2, NAT14, CHMP2A, CCDC66, FHL1, COTL1, BRD9, NUCKS1, VTN, COL14A1, ZNF580, GDF15, TMOD2, SLC30A1, MTA1, PTOV1, CDC37, RBM4, OSBPL7,
ZNF791, QSOX1, TAGLN, FKBP9, NCOA4, MIEF1, TACC3, TUSC2, CDKN1A, RHOD, EPHB2, PLEK, C1QTNF3, CMTM6, EPHA2, VKORC1, SLC16A7, PLEKHG1, ARSB, PTPRF, AEN

Down-regulated or lower (145):
- ACVR1B (activin A receptor type 1B)
- AEBP2 (AE binding protein 2)
- AMD1 (adenosylmethionine decarboxylase 1)
- AP5B1 (adaptor related protein complex 5 subunit beta 1)
- ARHGEF3 (Rho guanine nucleotide exchange factor 3)
- ASF1B (anti-silencing function 1B histone chaperone)
- ASH1L (ASH1 like histone lysine methyltransferase)
- ASPM (assembly factor for spindle microtubules)
- ATF6 (activating transcription factor 6)
- ATG4A (autophagy related 4A cysteine peptidase)
- ATXN7L3B (ataxin 7 like 3B)
- AURKA (aurora kinase A)
- BCAR3 (BCAR3 adaptor protein, NSP family member)
- BMERB1 (bMERB domain containing 1)
- BMPR1A (bone morphogenetic protein receptor type 1A)
- CARD10 (caspase recruitment domain family member 10)
- CBLC (Cbl proto-oncogene C)
- CCDC170 (coiled-coil domain containing 170)
- CCDC77 (coiled-coil domain containing 77)
- CCNA2 (cyclin A2)
- CCNF (cyclin F)
- CDC20 (cell division cycle 20)
- CDC25B (cell division cycle 25B)
- CDC42EP3 (CDC42 effector protein 3)
- CDC6 (cell division cycle 6)
- CDCA7 (cell division cycle associated 7)
- CDKN3 (cyclin dependent kinase inhibitor 3)
- CEBPB (CCAAT enhancer binding protein beta)
- CENPE (centromere protein E)
- CEP55 (centrosomal protein 55)
- CEP95 (centrosomal protein 95)
- CPNE5 (copine 5)
- CYP24A1 (cytochrome P450 family 24 subfamily A member 1)
- DCAF15 (DDB1 and CUL4 associated factor 15)
- DEPDC1 (DEP domain containing 1)
- DNAJC15 (DnaJ heat shock protein family (Hsp40) member C15)
- ELF3 (E74 like ETS transcription factor 3)
- EREG (epiregulin)
- ESCO2 (establishment of sister chromatid cohesion N-acetyltransferase 2)
- F2R (coagulation factor II thrombin receptor)
- FAT1 (FAT atypical cadherin 1)
- FAT3 (FAT atypical cadherin 3)
- FBXL3 (F-box and leucine rich repeat protein 3)
- FYTTD1 (forty-two-three domain containing 1)
- G2E3 (G2/M-phase specific E3 ubiquitin protein ligase)
- GMNN (geminin DNA replication inhibitor)
- GTF2IRD1 (GTF2I repeat domain containing 1)
- HAS3 (hyaluronan synthase 3)
- HECTD1 (HECT domain E3 ubiquitin protein ligase 1)
- HMGCR (3-hydroxy-3-methylglutaryl-CoA reductase)
- HNRNPA1 (heterogeneous nuclear ribonucleoprotein A1)
- ID1 (inhibitor of DNA binding 1)
- IPMK (inositol polyphosphate multikinase)
- IPPK (inositol-pentakisphosphate 2-kinase)
- JAG1 (jagged canonical Notch ligand 1)
- KDM3A (lysine demethylase 3A)
- KDM4B (lysine demethylase 4B)
- KIAA0513 (KIAA0513)
- KIF18A (kinesin family member 18A)
- KLHL11 (kelch like family member 11)
- KLHL13 (kelch like family member 13)
- KLHL21 (kelch like family member 21)
- KMT5A (lysine methyltransferase 5A)
- LRP11 (LDL receptor related protein 11)
- LRP6 (LDL receptor related protein 6)
- LZTS2 (leucine zipper tumor suppressor 2)
- MARCHF6 (membrane associated ring-CH-type finger 6)
- MELK (maternal embryonic leucine zipper kinase)
- MLPH (melanophilin)
- MT2A (metallothionein 2A)
- NEIL3 (nei like DNA glycosylase 3)
- NOP53 (NOP53 ribosome biogenesis factor)
- NOVA2 (NOVA alternative splicing regulator 2)
- NSA2 (NSA2 ribosome biogenesis factor)
- OBI1 (ORC ubiquitin ligase 1)
- ODC1 (ornithine decarboxylase 1)
- PCDH1 (protocadherin 1)
- PIAS4 (protein inhibitor of activated STAT 4)
- PJA2 (praja ring finger ubiquitin ligase 2)
- PMS1 (PMS1 homolog 1, mismatch repair system component)
- PRAME (PRAME nuclear receptor transcriptional regulator)
- PRDM4 (PR/SET domain 4)
- PRELID3B (PRELI domain containing 3B)
- PRKCD (protein kinase C delta)
- PRKCQ (protein kinase C theta)
- PSRC1 (proline and serine rich coiled-coil 1)
- PTPRK (protein tyrosine phosphatase receptor type K)
- RAD51 (RAD51 recombinase)
- RAD51AP1 (RAD51 associated protein 1)
- RBIS (ribosomal biogenesis factor)
- RBM23 (RNA binding motif protein 23)
- RGS3 (regulator of G protein signaling 3)
- RHPN2 (rhophilin Rho GTPase binding protein 2)
- RNF145 (ring finger protein 145)
- RNF187 (ring finger protein 187)
- RNF216 (ring finger protein 216)
- RNF8 (ring finger protein 8)
- RPAP2 (RNA polymerase II associated protein 2)
- RPF1 (ribosome production factor 1 homolog)
- RTL8C (retrotransposon Gag like 8C)
- SAPCD2 (suppressor APC domain containing 2)
- SATB2 (SATB homeobox 2)
- SDC4 (syndecan 4)
- SGO2 (shugoshin 2)
- SINHCAF (SIN3-HDAC complex associated factor)
- SLC25A39 (solute carrier family 25 member 39)
- SLC38A2 (solute carrier family 38 member 2)
- SMAD1 (SMAD family member 1)
- SNX10 (sorting nexin 10)
- SOX4 (SRY-box transcription factor 4)
- SPOPL (speckle type BTB/POZ protein like)
- SPRYD3 (SPRY domain containing 3)
- STIL (STIL centriolar assembly protein)
- SUFU (SUFU negative regulator of hedgehog signaling)
- TAB2 (TGF-beta activated kinase 1 (MAP3K7) binding protein 2)
- TCF12 (transcription factor 12)
- TCHP (trichoplein keratin filament binding)
- TGIF1 (TGFB induced factor homeobox 1)
- TIMM23 (translocase of inner mitochondrial membrane 23)
- TMEM242 (transmembrane protein 242)
- TPGS1 (tubulin polyglutamylase complex subunit 1)
- TPRN (taperin)
- TRAIP (TRAF interacting protein)
- TRIB1 (tribbles pseudokinase 1)
- TRIM44 (TRIM family member 44)
- TRPC4AP (transient receptor potential cation channel subfamily C member 4 associated protein)
- TULP3 (TUB like protein 3)
- UBE2C (ubiquitin conjugating enzyme E2 C)
- UBE2J2 (ubiquitin conjugating enzyme E2 J2)
- UBE2T (ubiquitin conjugating enzyme E2 T)
- UHMK1 (U2AF homology motif kinase 1)
- YY1AP1 (YY1 associated protein 1)
- ZBTB10 (zinc finger and BTB domain containing 10)
- ZFAND5 (zinc finger AN1-type containing 5)
- ZFAND6 (zinc finger AN1-type containing 6)
- ZFP36L2 (ZFP36 like 2 zinc finger CCCH-type)
- ZNF124 (zinc finger protein 124)
- ZNF184 (zinc finger protein 184)
- ZNF217 (zinc finger protein 217)
- ZNF354A (zinc finger protein 354A)
- ZNF410 (zinc finger protein 410)
- ZNF552 (zinc finger protein 552)
- ZNF770 (zinc finger protein 770)
- ZNF888 (zinc finger protein 888)
- ZRANB1 (zinc finger RANBP2-type containing 1)
